# ubiquinol 9962735 mouse GSE15129 sample 3461

Organism: Mus musculus
Source: Enrichr library Drug Perturbations from GEO
Set type: genes differentially expressed after treatment with a drug or compound
Resource: http://www.ncbi.nlm.nih.gov/geo/

Up-regulated or higher (251):
Acaa1b, Acadm, Acads, Acadvl, Acly, Aco2, Acot13, Acsl1, Acsm1, Acsm2, Actg1, Adh1, Adhfe1, Adipoq, Agpat2, AI314604, Akr1a1, Alad, Alb, Aldh1l1, Aldh9a1, Aldoa, Aldob, Apeh, Aqp1,
Arl3, Asl, Ass1, Atad3a, Atp1b1, Atp5f1a, Atp5f1b, Atp5f1c, Atp5mc3, Atp5me, Atp5mj, Atp5pb, Atp5pd, Atp5po, AY036118, BC089597, Bckdha, C1qbp, Ca3, Cav1, Ccnd1, Cd81, Cda, Cdh16, Ces1d,
Cfd, Chchd10, Cidea, Clcnkb, Cmbl, Cndp2, Coq7, Cox4i1, Cox5a, Cox5b, Cox6a1, Cox6b1, Cox7a1, Cox7a2, Cox8b, Coxfa4, Cryz, Cs, Scp2, Cubn, Cyp2a5, Cyp2e1, Dbp, Dcaf11, Dgat2,
Dgcr2, Dhrs4, Dnase1, Dusp1, Dvl1, Echs1, Eef1a1, Egf, Egr1, Emc2, Hlf, Ephx2, Errfi1, Etfb, Fabp4, Fah, Fasn, Fh1, Fmo1, Ftl1, Fxyd2, Gadd45g, Gapdh, Gcsh, Gdi2,
Gjb2, Glul, Glyat, Gm13363, Gm13430, Gm16374, Gm4076, Gpd1, Gpx1, Gpx3, Gsn, Hadh, Hpd, Hsd3b4, Idh3b, Idh3g, Ier3, Ifi27, Ifi27l2a, Igfbp4, Klf9, Klk1, Klk1b9, Kxd1, Ldhb,
Lgals1, Lipa, Lpl, Lrp2, Lsm7, Lzts3, MARC2, Mgst1, Miox, Mpc1, Mt1, Mt2, Nat8, Ndufa13, Ndufa2, Ndufa8, Ndufa9, Ndufb5, Ndufc1, Ndufs8, Ndufv2, Neat1, Nherf1, Nme2, Nox4,
Nr1h4, Oxct1, Pah, Papss2, Park7, Pcbp2, Pdha1, Pdhb, Pdzk1, Pebp1, Pgam2, Ggt1, Pgrmc1, Phldb2, Phyh, Pim3, Pink1, Pkp4, Plin2, Plin4, Prdx5, Prodh, Prom1, Prss8, Pxmp2,
Pygl, Ren1, Retn, Zfp36, Rp9, Rpl31-ps12, Rpl31-ps17, Rpl39, Rsrp1, Cd36, Scd1, Selenbp1, Selenop, Sephs2, Sgk2, Spp1, Slc12a1, Slc16a9, Slc22a23, Slc22a29, Slc25a1, Slc25a11, Slc25a20, Slc25a39, Slc25a4,
Slc25a5, Slc26a4, Slc2a2, Slc47a1, Slc5a12, Slc6a19, Slc6a8, Snx17, Sord, Spink1, Srebf1, Srsf5, Sucla2, Suclg1, Susd2, Taldo1, Tcn2, Them7, Thrsp, Timm17a, Timp3, Tkt, Tmbim6, Tmem174, Tmem45b,
Tmem52b, Tmigd1, Tnfrsf21, Tob2, Tpt1, Tspan3, Ttc36, Tuba4a, Ubb-ps, Ubc, Ucp1, Ugt1a10, Umod, Uqcr11, Uqcrb, Uqcrc1, Uqcrc2, Uqcrfs1, Vamp8, Vdac1, Vdac2, Washc5, Wnk1, Wnk4, Xylb,
Zmpste24

Down-regulated or lower (349):
Osgin1, LOC100503721, Gng5, Cdh1, Rpl18, Retsat, Tomm6, H2ac18, Id2, Shisa5, Ndufa6, Rnf145, Sumo2, Tpm4, Ighg, Ptprc, Guca2b, Npy, Iigp1, Rpl26, Igkv6-23, Morf4l2, Actr3, Tprg1l, Gm10335,
Dhx15, Rps27rt, GM19558, Man1a, Apoe, Cryab, Ccl5, Cct5, Chordc1, LOC100044627, Jchain, Atp2a2, S100a6, Rpl18a, Gm6788, Ehhadh, Ywhah, Rplp2, Iscu, Rida, GM20253, Rpl37a, E430024C06RIK, Rpl8, Hspb1,
Pdzk1ip1, Slc22a12, Dnaja1, Laptm4b, Igfbp1, Atp6v1f, Rps29, Rpl6, Pcbp1, Rps24, Kap, Rnf181, Naa38, 3930401B19Rik, Id4, Smpdl3a, Hspa8, H2az1, Herpud1, Wfdc15b, Mdk, Gm8225, Med28, Slc3a1, Cited2,
Bkgd, Rpl27, Slc60a2-ps1, Slc6a18, Sgk1, Csad, Sprr2a1, Itm2c, Rps13, Srgn, Ndufb11, Aqp2, H1f2, Sar1b, Rtraf, Coro1a, Sult1d1, Rpl17, Rpl28, Rps6-ps4, H3f3a, Aass, Cldn10, Calm1, Ly6e,
Eef1b2, Rhob, Klhl9, Hnrnpc, Hspa5, Cd74, Gm6402, Eef1g, Tmsb4x, Rpl34, Rpl3, Rpl7, Csde1, Nfe2l2, Sqstm1, Slc35b1, Efhd1, Cyb5a, Tmt1b, Snx3, Rpl13, LOC100048552, Smim14, Cltrn, Hsp90ab1,
Gclm, Rab6a, RAB1, Xbp1, Cct7, 3110073H01Rik, Cd24a, Hsp90aa1, Hmgn1, Akr1b1, Cst3, Nupr1, H2-T23, H2-Aa, Serpina3g, Manf, Ddt, Cd52, Ly6d, Rps16-ps2, Eif3i, Iglc2, Calml4, H2-Ab1, Lyz1,
H3f5, Hsph1, Rps12, Nme1, Mfge8, Atp5mk, Pcbd1, S100a10, Ctsh, Rnf128, Oat, Gm10268, Rpl4, Magt1, Lyz2, Naca, Slc5a3, Tma7, Ighg2b, Cct6a, Pafah2, Plscr2, Rpl32, Slc17a3, Tpp1,
Txnip, Zfp36l1, Rps3, Igkv8-30, Snrpd2, Atp6ap2, Id3, Rps14, Eif4a2, Pabpc1, Rps28, Rplp0, LOC630855, Ubl3, Depp1, Rps15, Slc27a2, Mrps6, Txn1, H2bc4, Hspa1b, Slc7a12, Oaz1, S100g, Rps27a,
Angptl4, Cggbp1, Tmem252, LOC100504949, GM19420, Hspe1, Calr, Akr1c21, Arf1, Ccl19, Ctss, Pcna, Dynll1, H2-Eb1, Rps18, Rabac1, Rpl35, Ncoa4-ps, Cyp4a14, Rps3a1, Napsa, Rps20, Rnaset2a, Rpl14-ps1, Rps4x,
Gsta1, Pnrc1, Rpl10a, Rpl27a, Arl6ip1, Psme2, Cyp4a31, Rpl35a, Dnajb1, Canx, Rpl15, Cbr1, Irx3, Rpl36, Ifi30, Amfr, Gstm1, Eif1, Abcg2, Ndufa1, Dnajb9, Rpl23a, Gstp1, Gm3150, Lactb2,
Clu, Myl12a, Vnn1, Gm5805, Arf4, Tmsb10, Selenos, Hagh, Btg1, Bhlhe40, Rps8, Rps7, B2m, Elovl5, Gm10709, Pck1, Ugt3a2, Ywhaq, Rpl19, Acot1, Slc17a1, Capza1, Igh-VJ558, Ndufa7, Rpl36al, Rpl36a,
St13, Tcp1, Rplp1, Rps5, Sdhc, Snrpe, Cyp2d26, AW112010, Cacybp, Snhg8, G6pc1, 1200015M12Rik, Serpina1b, Pter, Ptges3, Ighg1, Il2rg, Actb, Rheb, Hsp90b1, Iglc3, Cdc42, Hspa1a, Nop10, Cdc50b,
Rps10, Snrpg, Arhgdib, Rpl22, S100a11, Oaz1-ps, P4hb, Arrdc3, Ces1f, Serpinh1, Cyp4a10, Arpc2, Tgtp1, Sat1, Rps21, Aldh6a1, Rps2, Cd9, Stip1, Creld2, Rpl12, Rps23, Mela, Mknk2, Gm12191,
Hnrnpu, Gabarap, Spcs2, Cct3, Pdk4, Trav9d-3, Rps15a, Fau, H2ac23, Ptp4a2, Cyp4b1, C3, Rps11, Rpl37rt, Rps18-ps6, Rps12-ps24, Slc5a10, Rpl9, Rps19, Cyba, Slc22a7, Higd2a, Ttr

Study: GSE15129
